LJP006 HEPG2 24H-Y-39983-10
Homo sapiens, Enrichr library LINCS L1000 Chem Pert

Set type: genes differentially expressed after treatment with a drug or compound
Resource: https://clue.io/

Up-regulated or higher (77):
RXRA CD8A GSTA4 SERPINB13 TXNIP CDKN2A UGDH ENO2 FOLR1 NAMPT SERPINB2 PCLAF SERPINB3 IGHD TENT5A SLC4A4 CKB GCLC SELENOP SPRR1B AQP4 NRIP3 CLCA2 SFTPB RNASE1
GSAP COCH TNFSF10 NBPF10 TGFBI FXYD1 TBL1X ALDH1A1 OLFML2A CST3 ENC1 EPHX1 RGS2 PRKCQ GLUL CA12 AKR1C1 MTSS1 DNM1 PLTP PRAF2 TRIO MINDY1 KRT6A AKR1C2
IGFBP2 ADRB2 TKT UCHL1 SPP1 LGALS8 SESN1 ABL1 MICALL1 DDX17 EML3 SYNGR3 GSDME ADAM28 TIMP3 LIMCH1 NEFL FGFR3 AKR1C3 ENO1 AKR1B10 SLC11A2 FBLN1 BECN1 CPM
SFTPA2 JAG1

Down-regulated or lower (56):
- AKAP12 (A-kinase anchoring protein 12)
- ALOX5 (arachidonate 5-lipoxygenase)
- ATF5 (activating transcription factor 5)
- ATP6V1D (ATPase H+ transporting V1 subunit D)
- AZGP1 (alpha-2-glycoprotein 1, zinc-binding)
- BRCA1 (BRCA1 DNA repair associated)
- CD200 (CD200 molecule)
- CD24 (CD24 molecule)
- CD47 (CD47 molecule)
- CDV3 (CDV3 homolog)
- CHI3L1 (chitinase 3 like 1)
- CLDN3 (claudin 3)
- CRISP3 (cysteine rich secretory protein 3)
- CTBP2 (C-terminal binding protein 2)
- CXCL12 (C-X-C motif chemokine ligand 12)
- DCN (decorin)
- DHRS2 (dehydrogenase/reductase 2)
- DKK1 (dickkopf Wnt signaling pathway inhibitor 1)
- DUSP6 (dual specificity phosphatase 6)
- EIF4A1 (eukaryotic translation initiation factor 4A1)
- FNBP1L (formin binding protein 1 like)
- G0S2 (G0/G1 switch 2)
- GAS1 (growth arrest specific 1)
- GATA3 (GATA binding protein 3)
- GREB1 (growth regulating estrogen receptor binding 1)
- ICAM2 (intercellular adhesion molecule 2)
- IER2 (immediate early response 2)
- IER3 (immediate early response 3)
- IL33R (interleukin 33 receptor)
- KRT19 (keratin 19)
- KRT7 (keratin 7)
- KRT8 (keratin 8)
- LAMP2 (lysosome associated membrane protein 2)
- LRRFIP1 (LRR binding FLII interacting protein 1)
- LXN (latexin)
- MAPT (microtubule associated protein tau)
- MGP (matrix Gla protein)
- NCK1 (NCK adaptor protein 1)
- NEBL (nebulette)
- PHLDA1 (pleckstrin homology like domain family A member 1)
- PKP2 (plakophilin 2)
- PPP1R15A (protein phosphatase 1 regulatory subunit 15A)
- PXDN (peroxidasin)
- RGS4 (regulator of G protein signaling 4)
- SCGB2A2 (secretoglobin family 2A member 2)
- SFRP1 (secreted frizzled related protein 1)
- SLC5A6 (solute carrier family 5 member 6)
- SMCO4 (single-pass membrane protein with coiled-coil domains 4)
- SRGN (serglycin)
- TEX10 (testis expressed 10)
- TFDP1 (transcription factor Dp-1)
- TFF1 (trefoil factor 1)
- THAP11 (THAP domain containing 11)
- TIAM1 (TIAM Rac1 associated GEF 1)
- XPNPEP1 (X-prolyl aminopeptidase 1)
- ZDHHC6 (zDHHC palmitoyltransferase 6)
